Mebendazole-50 mg/kg in Corn Oil-Rat-Liver-0.25d
Rattus norvegicus, Enrichr library DrugMatrix

Set type: genes differentially expressed in rat or human cells and tissues after a compound
Resource: https://ntp.niehs.nih.gov/drugmatrix/

Up-regulated or higher (310):
Mgst1, Serpina10, Cbs, Sumo3, Npc2, Tmed2, Aif1, Avpr1a, Tmem14c, Tars1, Sdf2l1, Eif2s2, Gtf2h5, Msrb1, Cops9, Aadac, Cycs, Slc39a8, Os9, Apoe, Snx3, Pacc1, As3mt, Cox5a, Stard10,
Snrpel1, Ldha, Tmem150a, Fetub, Gjb1, Fahd2a, Acat1, Aspg, Cyp1a2, Ahcy, Pop5, RGD1565889, Itpa, Glul, Cdh17, Nudt7, Hspe1, Upb1, Pdia5, Bcap31, Snrnp25, Slc27a2, Sephs2, Smim7, Cxxc5,
Kat2b, Egfr, Nupr1, Eif2s1, Trpm7, Tmed9, Cyp4f6, Ninj1, Tmem205, Asgr2, Eef2, Rbis, Tacr1, Grpel1, Ndufb7, Pnp, Hao2, Chchd3, Sar1b, Aadat, Vtn, Psph, Auh, Akr1c14, Rbm8a,
Rnase4, Hnrnpm, Cmbl, Immt, Apoa2, Macroh2a1, Papss2, Selenop, Dpyd, Azgp1, Scarb1, Trim5, Dstn, Acox2, Asgr1, Fgf9, Camk1, Psmb7, Uqcrh, Hsd17b6, Pfdn1, Cyp3a18, Gdi2, Ftcd, Psma4,
Cfl1, Rps15, Fcna, Timm10, Apoa5, Serpina3m, Mbl1, Fabp1, Rsl1d1, Acadm, Cars1, Ankrd13c, Mrpl18, Gckr, Hadhb, Pdcd6ip, Ndfip1, Jtb, Tgoln2, Rnpc3, RGD1561181, Bag1, Emc3, Nit2, Hexa,
Babam2, Phb2, Mpdu1, Sult2a1, Rdh7, Tmed7, Glyr1, Polr2g, Mtarc1, Rack1, Yars1, Commd6, Amacr, Tram1, Tmem223, Arf5, Dmgdh, Apoc1, Agpat2, SULT1C1, Igfbp3, Pgrmc1, Eci3, Trappc13, Ak2,
C4bpa, Gnmt, Zfp260, Baat, C3, C5l1, Sdhd, Lmbrd1, Psma5, Txn1, Cp, Psmd9, Mpc1, Slc22a7, Dgat2, Btf3, Ostf1, Rpl10, Kdelr2, Osgin1, Ctsl, Sult1e1, Gck, Acad8, Rpl29,
Rbbp7, Vkorc1, Pbld1, Rpl10a, Ibsp, Ltap1, HSD3B, Hsd17b10, Arap1, Mdh2, Gabarap, Rpsa, Mtss1, Ndufa5, Ppp1cb, Tsc22d1, Psme1, Srd5a1, Ilk, Mgat4b, Fasn, Selenof, Atp5mc3, Hrg, LOC120101643,
Atp5f1a, Nr1i2, C1qa, Ndufa3, Bola1, Esd, Eif4a1, F5, Rps10, Maob, Psma2, Prelid1, Cdc50a, Eif4e, Kdelr1, Slc46a1, Lamtor4, G0s2, Tm9sf2, Uba2, Stat3, Tbce, Rps6, Tyrobp, Hsd17b12,
Vps25, Tfam, Ca5a, Sec63, Cxcl1, Clk4, Lcat, Rbp1, Vdac3, Pon2, Acads, Use1, Il1rap, Rps19, Rida, Mrpl53, Cept1, Ppp1r3c, Tob2, Orm1, Sypl1, Oaf, Dcxr, Luc7l2, Calm2,
Dusp11, Rpl23, Gnpnat1, Tmem256, Txndc15, Acaa2, Lipc, Ifngr1, Hp, Cox18, Ca3, Popdc2, Golga7, Selenoh, Ece1, Fbxw5, Atp5mc2, Selenow, Enpep, Sec11a, Cisd1, S100a9, Tbca, Cox7b, Pah,
Ybx1, Pgrmc2, Rnaset2, Cyp3a9, Serping1, Polg2, Xylb, Cmpk1, Churc1, Insig2, Rab5if, Rps8, Tsku, Vrk3, C4bpb, Slc22a18, Atp5mf, Timm13, Map2k5, Smim14, Nedd4, Sult1a1, Timm8a1, Ldhal1, Ccl6,
Slc37a4, Ptcd3, P4hb, Psme4, Plekhb1, Isca2, Adtrp, Fgb, Rpl32, Nme2

Down-regulated or lower (290):
A2m, Abcb11, Abhd14b, Abtb2, Acp3, Acsl1, Acsl4, Acta2, Adamts1, Adh1c, Adh4, Adi1, Adipor2, Adora3, Adra1b, Afg3l2, Ak3, Akap4, Akr1a1, Akr1d1, Akr7a3, Alad, Alas1, Alas2, Alb,
Aldh3a2, Aldh6a1, Amfr, Anapc11, Anapc5, Ang, Aox1, Apcs, Apoa1, Araf, Arg1, Arhgef19, Asic3, Tat, Atp5f1c, Atp5f1d, Atp5mc1, Atp6v0b, Atp6v1c1, Bach1, Banf1, Bckdhb, Bkgd, C18h18orf32, C9,
Canx, Capn15, Cavin3, Ccs, Cd14, Cd63, Cd74, Cdc42, Cdo1, Ces1c, CES5, Cfi, Cideb, Cisd3, Clcn1, Clec4f, Clu, Cnn3, Comt, Copz1, Cpb2, Cpd, Cpn1, Cpt1a, Creg1,
Csad, Cstb, Ctsh, Cxcl12, Cyb5a, Cyp2a2, Cyp2c6, Cyp2e1, Cyp3a23-3a1, Cyp51, Cyp7a1, Dapk1, Ddc, Depp1, Dio1, Dnpep, Dpys, Dram2, Dusp2, Echdc1, Echs1, Eef1g, Ehhadh, Ephx1, Erlin1,
Fabp7, Fads1, Fads2, Fah, Farsb, Fbxo9, Fkbp11, Fmo1, Fth1, Fzd5, Gadd45a, Gars1, Gbe1, Gc, Gda, Gdf15, Gk, Glyatl2, Grhpr, Gspt1, Gsr, Gsta2, Gstm1, Gsta3, Gstt3, Gys2,
Haao, Hacl1, Hadh, Hal, Herpud1, Hhex, Hmga2, Hmgb1, Hmgcs1, Hmgn1, Hnrnpk, Hpn, Hprt1, Hsd17b2, Hspa5, Hspb3, Ier2, Inmt, Katnbl1, Kcna2, Klkb1, Kmt2b, Kynu, Lamtor2, Laptm4b,
Lhfpl3, Lhpp, Lias, Lman1, LOC679725, Lrp1, Lrpap1, Lypla2, Marchf6, Mat1a, Mgat3, Mif, Mmp2, Mrfap1, Mrpl17, Mrpl28, Mrps35, Mrps5, Mtarc2, Mtch2, Mtpn, Mvk, Myadm, Ncln, Ndel1,
Ndufb11, Ndufb8, Ndufs7, Nfe2l2, Nipsnap1, Nit1, Nptxr, Nrep, Nsdhl, Nsun2, Olig1, Pck1, Pdia3, Pecr, Peli1, Pemt, Perp, Pex19, Pfkfb1, Pgap6, Pigr, Pkdcc, Plau, Pld2, Plg,
Plpp3, Pmvk, Polr2i, Pon1, Ppp4r3a, Prkd3, Proc, Prodh2, Prph, Prpsap2, Ptgr1, Pth2r, Pts, Pttg1ip, Puf60, Pxmp2, Pyroxd2, Rai14, Rarres2, Rdh16, Retsat, Rexo2, Rnf10, Rnf128, Rpl18,
Rpl39, Rpl6, Rps11, Rps17, Rps20, Rps3a, Rraga, Rrp7a, RT1-Da, S100a16, S100b, Scn4a, Serp1, Serpina3c, Serpina3n, Serpina7, Serpini2, Sert1, Slc10a1, Slc25a25, Slc25a30, Slc38a2, Slc40a1, Slc5a7, Slco1a1,
Slpi, Smad5, Smim8, Snw1, Sparc, Spcs3, Sqor, Srsf5, Ssr2, Ssr3, Stac3, Stbd1, Suclg1, Swi5, Thada, Tmbim6, Tmem176a, Tprg1l, Trnt1, Tst, Ttc13, Tubb4b, Txnip, Ube2z, Ubqln1,
Ugdh, Ugp2, UGT1A6, Uqcc2, Vps29, Vps51, Wbp2, Xirp1, Ybx3, Yipf5, Zeb1, Zfand6, Zfp36, Zfp36l1
